Organism: Homo sapiens
Source: Enrichr library L1000 Kinase and GPCR Perturbations
Set type: genes differentially expressed after knockdown, knockout, mutation or overexpression of the named gene
Resource: https://clue.io/

Up-regulated or higher (300):
ABCC10, ABCD3, ACKR2, ACOT9, ADAM22, ADCY2, AIP, AKT2, ALB, ALLC, ANGEL1, AP4S1, ARF3, ARL5A, ASCL3, ASIC2, ATG10, ATP1A2, ATP6V0A2, BAGE, BCL2, BET1L, BRAP, C1orf21, C1QL1,
C6, CACNG3, CADPS, CAMTA1, CBX6, CCNT1, CCT6B, CD209, CDC37, CDC42EP1, CDK5R2, CDK5RAP3, CEBPD, CHAT, CHD4, CIB2, COASY, COPE, CREB3, CREB3L2, CRY2, CUX2, CXCL9, CYP27A1, DDN,
DLL3, DNAI2, DTNA, DUSP2, DYM, DYSF, EDDM3A, EEF2KMT, EIF3F, ELP6, EPB41L5, EPPIN, ERF, ERH, ERI3, ESRRG, EVI5, FABP2, FAM131A, FBL, FBXO40, FBXO41, FCGR2A, FEM1C, FGF23,
FSCN1, FSCN3, FUT3, GADD45GIP1, GAPDHS, GARS1, GATA2, GATM, GFRA2, GID4, GIMAP5, GJD2, GOLGA8B, GP6, GPATCH2L, GPR17, GPX5, HAP1, HDLBP, HPS1, HS3ST3B1, HSP90AB1, HUWE1, IFT38, INA,
INHBA, INPP5B, IQSEC3, IRX5, ITPK1, KAT6B, KCNJ10, KCNJ9, KHDRBS2, KIFC1, KLHL18, KLHL28, KPNA1, KRT35, LCMT2, LCT, LENEP, LIPA, LOC100134713, LOC100508797, LRRC37A3, LSAMP, LY6G6E, MAN1B1, MAP1A,
MAP1S, MAP2, MAPK8, MDM2, MEA1, MEPCE, MLL4, MMACHC, MOG, MRPL39, MRPL4, MRPS12, MRPS18A, MST1L, MSTN, MTR, MTSS2, MUC7, MX2, MYH15, MYL7, MYO10, MYT1, NAA35, NAV3,
NDST1, NDUFAF5, NDUFS8, NDUFV1, NINJ1, NLGN4X, NMT2, NOP53, NPY2R, NR2C2, NUP214, OCEL1, OLAH, OLIG2, OR1F1, OR6A2, OR7A5, P4HB, PAPOLA, PCYT1B, PDLIM5, PDPR, PER3, PEX16, PGBD5,
PHAF1, PHC3, PHLPP1, PHLPP2, PIAS1, PIK3CB, PKNOX2, PLCB1, PMVK, POFUT2, POLD1, PPP1R11, PPP2R2B, PRKAR2A, PRKCE, PRKX, PRPH2, PRX, PSG1, PSG4, PSMA6, PTBP1, PTEN, PTPRS, PYGL,
QPCTL, RANBP17, RAP1A, RBM10, REPS1, RGS20, RGS7, RIGI, RIN3, RLBP1, RNASE2, RNF139, RPL18, RPL21, RPP30, RPS23, RPS3A, RSL24D1, RTCA, RUNDC3B, RUSF1, RUVBL2, RXRB, SDC2, SEC22B,
SECISBP2L, SEMA6D, SERP1, SH3BP4, SHC3, SIX2, SKIC3, SLC12A6, SLC24A2, SLC35A2, SLC38A3, SLC44A1, SLIT3, SMAD5, SNHG32, SNIP1, SPATA2, SPIN1, SPOCK2, SPTBN5, SPTSSA, SREK1IP1, STAG3L1, STAT5A, STMN4,
SUGP1, SUZ12P1, SYBU, SYN1, SYT11, TAPT1, TCFL5, TF, TFCP2, THAP7, TMCC2, TMEM209, TMEM212, TMEM53, TMSB4Y, TMX2, TNFSF18, TNK1, TOX, TOX4, TRIM8, TRIP11, TRPM3, TSHZ2, TUBA1B,
TUSC2, TYK2, UBA2, UBA52, UBXN6, URB1, VIL1, VPS33A, WNT2B, WSCD2, XPNPEP3, ZBTB20, ZC3H14, ZFAND6, ZFPL1, ZIC4, ZKSCAN5, ZMAT5, ZNF211, ZNF224, ZNF23, ZNF460, ZNF669, ZNF672, ZSWIM1

Down-regulated or lower (300):
MATN4, CLDN17, GLP2R, RAB26, MTO1, FGF6, HAND2, CBL, CACNA1B, LEFTY2, ZNF235, VPS9D1, GNG10, COX11, IGF1R, NR0B1, H1-1, MUC2, BBC3, NRF1, PDCL, KIF25-AS1, PREX2, DYNC1I2, CNGB1,
TPI1, CANT1, PTPN1, ACTL7B, TBX21, RPS29, PHLDB1, CEP131, RFC5, SETD4, SNTA1, FAM66D, MAP2K4, GSTCD, OR12D3, GYS2, PARD6B, NDUFB4, KIR2DL5A, PROCR, TPSAB1, CD3D, CDK10, PRDM5, FAT1,
RITA1, PIN1P1, LMTK2, ALG3, ANKH, POU3F4, ZNF358, UBE2A, LOC100129648, BUB1, SCAND2P, CAPN10, MAP1LC3B, FZR1, MRNIP, RPN1, ZNF385D, PPP4R1, GLP1R, POLD3, VASH2, NTSR1, PCNX2, BIN1, IL18R1,
KRT36, SCAF11, PFKFB4, ANP32CP, LOC282997, RNF128, PAX7, FSTL4, SEC14L3, DRC4, SLC19A1, PRY, GRN, PRKCG, TRD, PISD, PXDN, DSC2, SCN1B, SIX5, NR2C1, C1orf35, ITGB5, FGF3, DNTTIP2,
CEMIP2, CDR2L, ELP1, RRP9, RAB11FIP5, WRAP53, FOLH1, TEAD4, ZNF263, RRM1, C2CD5, RWDD3, METTL9, PDE3A, C1orf159, H2BC13, MELTF, TNS4, UBE3C, BRCC3, MAP3K3, LUZP2, VCX2, TUBA8, IGHG1,
OR10H1, SAGE1, PIWIL1, MPST, ERO1A, PRCP, COL8A1, DPP4, KRT37, EPHA3, ARHGAP11A, ZNF207, BMP10, OTOF, DLGAP2, VPS13D, BTN2A1, IL36R, DPH2, TRIM3, BMP3, GNAT3, MAPK4, CREBZF, PRPSAP1,
NUP85, C14orf93, COL7A1, MIF, GSTA1, NSMAF, RHOT2, SLC15A1, CYP2C19, TMEM43, ZNF586, NAALADL1, GPR45, TEX28, NRP2, YARS2, KCNA2, MYH11, PRAMEF10, NTAN1, KCTD9, HBQ1, TRIM21, RPUSD2, KCTD17,
YIF1B, ITGB4, TOR3A, S100A13, PAOX, ARFRP1, TNK2, ANKS1B, TSPAN32, OCLM, OR5I1, TMEM109, ACAD10, TPP1, AP2A2, ZNF184, RACK1, ELAVL3, GJB3, FOXP3, CDC7, DGKQ, NEUROG3, RCE1, TPSD1,
CDKN2A-AS1, KCNK7, HERC3, MAP2K3, BCKDK, PTGER1, GP1BB, NUP160, GLYAT, CACNA1I, CACNA1E, KCND1, SLC18A1, WRAP73, MYL11, GSN-AS1, C11orf71, SIGLEC8, NECTIN1, SLC11A2, PKP3, SLC35E2A, GAGE1, CDK7, FAAH,
BARX2, NISCH, IGF2-AS, PSMD2, LUZP1, FPR2, EPN1, KCNE2, EEF1G, CTSD, DNMT3L, DEFB126, ZNF37BP, CPLANE2, PLEKHA5, ZNF764, CHRNG, TM2D1, SERBP1, PKNOX1, FER1L4, SNTB2, GYS1, SETDB1, DGKZ,
RABEP1, DCAF16, RABEP2, NDST2, ALG12, DBH, OR10C1, MCCC1, RPS12, TREX2, NEIL3, RAB40C, ZNF174, TEX10, MED22, MPL, SSH1, JAG1, LILRA6, CLTB, AOC2, ZCCHC14, LINC02249, USP24, MAPK11,
KIF25, PTDSS2, LMX1B, TRAPPC9, ABCF3, GCKR, DDX47, MBD3, ZNF467, ARMC8, PIMREG, HLA-DOB, STK38, CPNE6, GABRA6, ATP10A, EXOG, MMP7, SPIDR, TRIM52, CRYGB, LOC100506571, CHRD, DCHS2, IGSF1

Set: PDK2 knockdown 96h HEPG2
